Gene set: CLEC1B
Species: Homo sapiens
Database: Harmonizome dataset LINCS L1000 CMAP CRISPR Knockout Consensus Signatures
Description: C-type lectin domain family 1, member B. Natural killer (NK) cells express multiple calcium-dependent (C-type) lectin-like receptors, such as CD94 (KLRD1; MIM 602894) and NKG2D (KLRC4; MIM 602893), that interact with major histocompatibility complex class I molecules and either inhibit or activate cytotoxicity and cytokine secretion. CLEC2 is a C-type lectin-like receptor expressed in myeloid cells and NK cells (Colonna et al., 2000 [PubMed 10671229]).[supplied by OMIM, Jan 2011] (NCBI Entrez Gene Database, 51266)
Link: https://ncbi.nlm.nih.gov/gene/51266
Set type: gene perturbation
Association: gene-gene associations by differential expression of gene A following perturbation of gene B
Measurement: gene expression by L1000 assay

Increased expression (249):
IFI27, HOPX, SPRED2, IFI44L, IFIT1, MX1, ISG15, CXCL10, IFI6, KRT14, OAS3, HSPA1A, ENPP2, RSAD2, KRT17, CXCL14, COL15A1, IFI44, GJA1, SCGB1D2, RIN2, RGCC, FABP5, MAP7, IFIT3,
SCGB2A2, CXCL11, HSPB8, SFN, ADIRF, USP18, PERP, MEIS1, S100A2, CHN1, MX2, SPARCL1, DSP, OAS1, PCK1, CASP7, PSMD10, SELENOP, RNASE1, ABCG1, RIGI, HPGD, BST2, IGF2BP3, SERPINB2,
C1QA, CD99, MKNK1, VPS72, EMP1, RGS5, CLDND1, TAGLN2, CAV1, TNFSF10, CXCR4, SLC30A1, CD320, C1QB, RELB, TBX3, HOXB6, SLC16A1, IFI16, XIC, ADGRG2, S100A14, HOXB7, XAF1, LAMB3,
REG1A, FOXF2, EGFL6, CHMP5, H2BC12, HOXB2, LPAR1, IRF7, HSPA6, MTUS1, ID3, CDH5, CXCL2, SERPING1, GCH1, H1-2, DOCK9, SPAG9, CLEC3B, EDN3, HSPB1, AMDHD2, OGT, TXLNA, PDLIM1,
CADM1, FOXF1, H2AC6, TMEM176B, LY6E, FMOD, CTSK, OAS2, CD93, ATF3, OASL, SNAI2, LGALS8, CYP26B1, RAPGEF5, HMOX1, MYO1B, IL18, HSPA4L, DDA1, PMP22, COPA, GEM, PLAAT3, AADAC,
PTK2, CBX1, DNAJA1, CALCOCO2, TJP2, UPP1, GRIA2, NIPBL, EFNA1, TPST2, PRKD2, TCF12, RAPGEF2, VWF, MBNL2, CD163, PLS3, H2BC5, KRT6A, ADM, RANBP9, PCSK5, TPSAB1, TIPARP, ZEB1,
CA2, TAF9B, CXCL13, SLURP1, CCNG2, DNAJB2, RAB1A, COXFA4L2, DSG1, MFAP2, RAB25, MFAP4, FN1, DYNLL1, ACTB, TUBB2B, PARP12, DDX60, MXRA5, RAMP1, CFD, IFIH1, SPRY1, IL13RA2, RHOA,
AHNAK2, PDZD2, CD34, KRT18, FBLN2, ELOVL4, TARS1, SPRR1B, MYO1D, SAMD9, AMH, ADAR, FBLN1, DLG1, ACKR3, RALB, CRCT1, NXT2, STK17A, SSBP2, EZR, ADGRF5, CAV2, TCTA, GAB2,
CD14, SPINK2, TXN, DUSP11, APOLD1, NIT1, KLF4, CALML5, CHN2, MCL1, TSC22D1, NAT1, ARHGAP29, DST, ETS2, ITIH5, H2BC9, TUFT1, COL5A2, XPO7, COLEC12, AQP3, GABRE, DDX3X, SERTAD2,
EGLN3, SLC31A2, ZBED2, SERPINB5, HBP1, PDGFD, TCF4, NNT, UCK2, GLA, DKK2, MED21, IVNS1ABP, TRIM29, KRT1, KRT16, NR3C1, KRT6B, PCOLCE2, MMP2, COL4A2, REG3A, SLCO4A1, COL17A1

Decreased expression (249):
LCN2, LTF, CXCL12, TSPYL5, FABP7, SFRP1, PROM1, SNCA, PADI2, CSGALNACT1, MPO, OLFM4, CAMP, FCN1, GABRP, FAM171A1, TCN1, ASCL1, DEFA4, IDH2, LXN, TRIB2, NCOA3, IFRD2, MUC5AC,
LYN, PRKCA, CEACAM8, ZBTB18, PITX3, CRYM, RGS4, S100A8, DIRAS3, TIMM22, RARRES1, POLR2I, PF4, FHOD3, TMEM158, PPBP, CRISP3, ANXA6, DLK1, BPI, LEFTY1, GYG1, ALCAM, HACD1, SERPINE2,
TARP, IL7R, PCP4, SLC4A4, ZNF274, HTRA1, PDIA3, SORBS2, UGT2B28, C7, CDH2, COPS7A, NR2F2, USP13, KCNJ16, FLOT2, CLDN8, H2AX, IRF4, PRKAR2B, NDRG2, DEPTOR, CLDN10, GTPBP8, RAD23B,
AK4, PEG3, NUCKS1, SELL, BTBD1, SORL1, IRX5, TMT1A, DHCR24, CYP1B1, RXYLT1, PHYH, CCNA1, SLC5A6, IKBKE, TSPO, LMNB1, PRG2, S100A12, CCDC47, XYLT1, PRKACA, ATP5F1D, NME4, CAPN3,
MAL, ADD3, ADCY2, ARID4A, CLEC11A, CLC, AKT3, DDX11, STEAP1, RCAN1, CNN1, ITGB3, PCSK1N, GPI, LYZ, GPD1L, KLF2, TNNT1, GNPTAB, GOLGA8A, ENC1, TNIK, SLC44A4, ALDOA, CDC42,
EFNB3, RTN3, EHHADH, SVIL, TGFA, TXNDC9, LY75, TFF1, ENO3, KYNU, AMPD1, PRR7, NCAM1, PLN, FKBP10, AGPAT1, ISOC2, HBD, AKAP1, SOSTDC1, CREB3L1, PGLYRP1, ACSM3, TSPOAP1, GCA,
BIN1, KLRB1, PUF60, MAMLD1, MB, CEBPD, PDE8B, ERAP2, BIRC5, THBS1, WDR7, KIAA0513, PKIA, ELANE, PITPNC1, CYP4F3, SH3GL2, NT5DC2, HS3ST1, MMP8, GAS1, UQCRC1, MMP12, LTBP1, PFKM,
PRKD1, CHST2, TUFM, DGKZ, CYBA, STXBP2, TCL1A, NPY, NTS, ATP5MC2, SOX2, TSNAX, KCNS3, DCXR, DIPK1A, NANS, SURF1, STEAP3, GNAL, RGS10, ZNF580, FPR1, GNG7, GYPC, S100A9,
WNT5B, FOXG1, H1-0, RAP2A, ACTA1, MYBL2, MRPL23, TBC1D4, PCYOX1L, NEK2, CD74, SLC25A12, GATD3, EPRS1, AK5, AOX1, NME5, CCDC81, DCT, PLBD1, FPGS, CADPS2, ADO, RASAL1, MKNK2,
BCAS3, SORBS3, PDZK1IP1, PADI4, PLAAT1, MDH2, PAN2, PIK3CB, ARL6IP1, NUDT9, GYS1, M6PR, ADGRE5, IGLL1, MYBPC2, MYH2, DES, SLC12A1, CIRBP, HS3ST3A1, CLSTN1, CTDSPL, CKAP4, NPTX1
